Cyanopindolol
Homo sapiens, Enrichr library LINCS L1000 Chem Pert Consensus Sigs

Set type: genes differentially expressed after treatment with a drug or compound
Resource: https://maayanlab.cloud/sigcom-lincs/#/Download

Up-regulated or higher (245):
LAMP5, TENT5A, INAVA, CHI3L1, PRPF4, CXCL14, SFN, GALNT6, PTHLH, FST, NPTXR, PGBD5, RASA1, PTCD2, ST6GALNAC2, ZW10, TSPAN8, TGFBR2, SORBS2, SCGB2A2, PKP1, SLC26A2, AUTS2, SORL1, KRT6A,
ITM2A, CHST11, NR1D2, MAP2K6, MREG, OAS1, CLEC2B, KIT, KRT17, CDC37L1, HEATR1, USP6NL, RNF103, ELN, KRT14, RNASEH2A, NR2F1, FBN2, SLPI, DCAF10, RPP38, ARHGAP25, MELK, STUB1, SERPINB5,
SLC7A8, TGFB3, TUBD1, HSD11B1, SVIL, BARD1, CTSZ, ALG8, RPS4Y1, HLF, RBM34, SPRR3, KCNS3, RSL1D1, DMD, TRIM22, SMAD1, TAGLN, CAPRIN1, KIF14, DNMT3B, DAAM1, ST6GAL1, RBP1, SREK1IP1,
SERPINF1, RPS6KA1, VNN1, FXYD6, ZNF652, TEX2, PDLIM3, CCNF, ASPN, ZWILCH, PEG3, PLAC8, YPEL5, LGALS3BP, AKR1C3, QPRT, SKP1, LTBP2, PTTG1, UGP2, IFIT1, DKK3, MYLK, ITPKB, CHMP6,
OLFML2A, MMP7, DENND1B, HAMP, FERMT1, JCHAIN, MACF1, CNN1, SRD5A1, DLK1, CHRM3, CDH1, ARMCX2, RASL12, PCYOX1, ACTG2, NEFM, ITGA6, PLK2, MEIS1, LAMB3, ZNF91, SGCB, MAST4, RRS1,
TLK2, F2RL1, ARHGAP17, FN1, PLPP3, SLC1A4, ESR1, FGD6, TM4SF1, IQGAP2, CLPX, MGP, TTPAL, RSAD2, CD9, CCN2, TNNT1, SMC6, LRRC17, CUL3, SOWAHC, PDGFA, PHACTR2, TCF4, CGA,
GGPS1, RNF128, MYL9, SIX1, INPP5F, RAI14, CRABP1, ERP29, CDS2, ZC3H4, DERA, IL1RAP, ASB13, TPM2, IFI44L, TCF21, PTPRZ1, EIF3G, EIF5, MYH11, SCAND1, CBR3, TUBA4A, MATN2, TACSTD2,
SULT1A1, MBP, MPZL2, PPP1R12A, SIRT3, PMEL, WFDC1, ERG, TXNDC9, ACAT2, BST2, ASXL2, LIPG, HMG20B, ST3GAL6, RHOB, S100A2, HAT1, CREB1, KRT5, CHIC2, PBX3, OLFM1, HIPK3, AKAP7,
PUF60, ORM1, PLN, TXNL1, TIMP3, SOX2, A2M, NOTCH1, HPGD, TRIB2, VWA5A, FZD10, TNFSF10, SPRR1B, SPINT2, WDR7, BTG1, RAD1, MCUR1, PSMA1, TM7SF3, KLHL21, SCG5, TMT1A, GGH,
PSMD10, HSPA8, SQOR, AFP, PAK1, TRAF3IP2, ITGAE, OPN3, MZB1, IKBKE, RGS5, DES, SLIT2, NUCKS1, FLRT2, LBH, EIF3F, ENPP1, FBXO11, GSDME

Down-regulated or lower (249):
ABCC4, ACACA, ACLY, ACO1, ACSL1, ADAM12, ADAMTS5, ADAP1, ADIPOQ, ADIRF, AGTR1, AHNAK, ALDH1A3, ALOX5, AMOTL2, ANXA1, ANXA11, ANXA13, APLP2, ARHGAP29, ARHGAP6, ARNT2, ARPP19, ASNS, ATP2B1,
BATF3, BCL2L1, BICC1, BIRC3, C5AR1, CAPN2, CAPZA2, CAV1, CAV2, CCDC86, CCL13, CCL18, CCL4, CCR1, CD14, CD163, CD209, CDKN1A, CEMIP, CHAC1, CLC, CLDND1, CLIC5, CNN3, COL11A1,
COL15A1, COL3A1, COLEC12, COQ8A, CPOX, CR2, CRAT, CSF2RB, CST6, CXCL5, CXCL8, CYB5A, CYBB, CYP1B1, CYTIP, DDB1, DDIT4, DEPTOR, DHCR24, DHRS3, DLD, DNAJC6, DPP4, E2F2, EGFL6,
EGR3, EIF2AK1, ELANE, EML3, EMX2, ENPP2, ENPP4, EVI2A, F13A1, F5, FADS1, FASN, FCGR2A, FCGR2B, FIS1, FKBP11, GDF15, GLUL, GNG11, GOLM1, GOLT1B, GPR171, GRIA2, GSDMB, GSE1,
HACD2, HBB, HBD, HILPDA, HLA-DQA1, HMGCS1, HMOX1, HSPA6, IFI30, IGFBP5, IL1R1, IL32, INSIG1, ITGAM, ITK, JMJD6, KBTBD11, KCTD12, KLK6, KRT81, LACTB2, LAMA4, LAMB1, LCK, LCN2,
LEPR, LGMN, LIMCH1, LLGL2, LOXL2, LPAR1, LRRC59, LRRFIP1, LRRN3, LSM5, LTB, LYZ, MAL, MAOA, MARCKS, MDFIC, ME1, MINK1, MKNK1, MMD, MME, MMP3, MRPS16, MS4A3, MUC16,
MYRF, NAMPT, NFATC3, NRP1, NUP85, NUTF2, OGFOD3, P3H2, PCDH9, PCK1, PCSK5, PF4, PFKFB3, PFKM, PGAM1, PIEZO1, PLA2G2A, PLAAT3, PLIN1, PLOD2, PLPPR4, PREPL, PRKAR2B, PRKCD, PRKD1,
PSAP, PSAT1, PSD3, PSMB9, PTGES, PTX3, PXMP2, RAB7A, RAD23B, RARRES1, RASGRP1, RBP4, REG1A, REG1B, REG3A, RELB, RGL1, RNASE1, RNASE2, RND3, RNH1, RTN1, S100A10, S100A12, S100P,
SCD, SEC23B, SERPINB2, SH3GL3, SHC1, SLBP, SLC12A2, SLC1A1, SLC39A14, SLC39A4, SLC39A8, SLC4A4, SLC7A5, SLC7A7, SNX13, SQLE, SSPN, STC1, STK39, SUN1, SUV39H1, SVEP1, TEX10, TF, TFF1,
TFPI2, TGFBI, THBS1, TIMP4, TKT, TMBIM6, TMEM14B, TNFRSF10B, TNFRSF11B, TPBG, TWIST1, TXNIP, TYROBP, UBQLN2, UCHL1, VCAM1, VCAN, VEGFA, WBP2, WIPF1, WLS, XPO7, YME1L1, ZDHHC11
